Gene set: esculin-6310
Species: Homo sapiens
Database: Harmonizome dataset CMAP Signatures of Differentially Expressed Genes for Small Molecules
Set type: small molecule perturbation
Association: gene-small molecule associations by differential expression of gene following small molecule perturbation
Measurement: gene expression by microarray

Increased expression (100):
- SLC37A1 (solute carrier family 37 member 1)
- NKX3-2 (NK3 homeobox 2)
- RARG (retinoic acid receptor gamma)
- EXOG (exo/endonuclease G)
- ARHGDIA (Rho GDP dissociation inhibitor alpha)
- TAPBP (TAP binding protein)
- CASZ1 (castor zinc finger 1)
- ANAPC5 (anaphase promoting complex subunit 5)
- LAT2 (linker for activation of T cells family member 2)
- MFN2 (mitofusin 2)
- TRABD (TraB domain containing)
- HLA-DPA1 (major histocompatibility complex, class II, DP alpha 1)
- MED16 (mediator complex subunit 16)
- VHL (von Hippel-Lindau tumor suppressor)
- NOD1 (nucleotide binding oligomerization domain containing 1)
- MCL1 (MCL1 apoptosis regulator, BCL2 family member)
- SH3GLB2 (SH3 domain containing GRB2 like, endophilin B2)
- BCL11B (BCL11 transcription factor B)
- MAT2A (methionine adenosyltransferase 2A)
- EFNB3 (ephrin B3)
- SPRYD7 (SPRY domain containing 7)
- NRP1 (neuropilin 1)
- PLD3 (phospholipase D family member 3)
- NPFFR1 (neuropeptide FF receptor 1)
- SSH3 (slingshot protein phosphatase 3)
- CTDSPL (CTD small phosphatase like)
- ARID1A (AT-rich interaction domain 1A)
- MON1B (MON1 vesicular trafficking associated B)
- BHLHE40 (basic helix-loop-helix family member e40)
- KCNK1 (potassium two pore domain channel subfamily K member 1)
- TSPAN1 (tetraspanin 1)
- SKP2 (S-phase kinase associated protein 2)
- DNAH7 (dynein axonemal heavy chain 7)
- KLHL36 (kelch like family member 36)
- CCDC88A (coiled-coil and HOOK domain protein 88A)
- RABGGTA (Rab geranylgeranyltransferase subunit alpha)
- VARS1 (valyl-tRNA synthetase 1)
- IRAK4 (interleukin 1 receptor associated kinase 4)
- SMARCA2 (SWI/SNF related BAF chromatin remodeling complex subunit ATPase 2)
- ALDOB (aldolase, fructose-bisphosphate B)
- NNAT (neuronatin)
- RANGAP1 (Ran GTPase activating protein 1)
- NT5M (5',3'-nucleotidase, mitochondrial)
- LIG4 (DNA ligase 4)
- CFLAR (CASP8 and FADD like apoptosis regulator)
- SLC16A3 (solute carrier family 16 member 3)
- HTR4 (5-hydroxytryptamine receptor 4)
- FKBP15 (FKBP prolyl isomerase family member 15)
- SOS2 (SOS Ras/Rho guanine nucleotide exchange factor 2)
- LOC81691
- CNOT4 (CCR4-NOT transcription complex subunit 4)
- MST1 (macrophage stimulating 1)
- APOE (apolipoprotein E)
- SFRP1 (secreted frizzled related protein 1)
- PRB3 (proline rich protein BstNI subfamily 3)
- PLA2G6 (phospholipase A2 group VI)
- KRT6B (keratin 6B)
- ATXN2L (ataxin 2 like)
- DMBT1 (deleted in malignant brain tumors 1)
- INO80D (INO80 complex subunit D)
- CAPN5 (calpain 5)
- EGFR (epidermal growth factor receptor)
- DHRS11 (dehydrogenase/reductase 11)
- HLCS (holocarboxylase synthetase)
- SVEP1 (sushi, von Willebrand factor type A, EGF and pentraxin domain containing 1)
- EFNA3 (ephrin A3)
- CALD1 (caldesmon 1)
- VPS13D (vacuolar protein sorting 13 homolog D)
- IPO8 (importin 8)
- KLF12 (KLF transcription factor 12)
- XRCC3 (X-ray repair cross complementing 3)
- APOM (apolipoprotein M)
- GYPA (glycophorin A (MNS blood group))
- HDAC11 (histone deacetylase 11)
- PIDD1 (p53-induced death domain protein 1)
- ZNF573 (zinc finger protein 573)
- IFFO1 (intermediate filament family orphan 1)
- TAB2 (TGF-beta activated kinase 1 (MAP3K7) binding protein 2)
- KAZALD1 (Kazal type serine peptidase inhibitor domain 1)
- KRT9 (keratin 9)
- PDE4DIP (phosphodiesterase 4D interacting protein)
- LMAN1 (lectin, mannose binding 1)
- PEX11A (peroxisomal biogenesis factor 11 alpha)
- DRC4 (dynein regulatory complex subunit 4)
- CRISPLD2 (cysteine rich secretory protein LCCL domain containing 2)
- MAN2A2 (mannosidase alpha class 2A member 2)
- RHEB (Ras homolog, mTORC1 binding)
- ARHGEF12 (Rho guanine nucleotide exchange factor 12)
- FBXO31 (F-box protein 31)
- SCAMP1 (secretory carrier membrane protein 1)
- ADAMTS12 (ADAM metallopeptidase with thrombospondin type 1 motif 12)
- BAZ2A (bromodomain adjacent to zinc finger domain 2A)
- GTF2I (general transcription factor IIi)
- EML3 (EMAP like 3)
- BEX4 (brain expressed X-linked 4)
- ST6GALNAC4 (ST6 N-acetylgalactosaminide alpha-2,6-sialyltransferase 4)
- PAPPA2 (pappalysin 2)
- PLPBP (pyridoxal phosphate binding protein)
- ABI2 (abl interactor 2)
- SCAPER (S-phase cyclin A associated protein in the ER)

Decreased expression (98):
AAAS, ABHD18, ALDH3A1, ANKZF1, ARID3B, BACH2, BATF3, BGLAP, CCNL2, CCNT1, CDC42EP1, CENPO, CEP85, CLN6, CNIH3, CNTNAP1, EEIG1, ELP3, FAAP100, FAM131A, FANCF, FCGRT, FUZ, GAL3ST4, GALK1,
GMIP, GNG7, GPR176, GSTT1, GTPBP2, HDHD3, HOXA2, HYAL3, IFI35, IFT81, IKZF5, INF2, IRF1, IRGQ, KLHL12, LINS1, LOC729164, LRRK1, LZTR1, MAGEH1, MCCC1, MFSD12, MLYCD, MMP1, MNX1,
MRM1, NCAPH, NDE1, NDP, NLRX1, NOTCH1, OPLAH, OR7E156P, ORAI3, PCDHGB5, PCYT2, PDE12, PHLPP1, PIM2, PITPNM1, PLPPR2, PPDPF, PSKH1, PTGES2, RAB5B, RASA2, RBFOX1, RIPK1, RNF31, SCAMP4,
SCN1B, SERPINH1, SH3TC2, SLC16A10, SMAD7, SNTA1, SULT1B1, TAOK1, TIGD6, TMEM120B, TMEM121, TMEM132A, TOR4A, TRIM66, TRPV1, TUBA4B, UBXN2B, UGGT1, ULBP2, VPS39, ZNF282, ZNF34, ZNF862
